CPC012 A375 6H-s1030-10.0
Homo sapiens, Enrichr library LINCS L1000 Chem Pert

Set type: genes differentially expressed after treatment with a drug or compound
Resource: https://clue.io/

Up-regulated or higher (146):
ABCB4 ABR ACADL ACOX1 ADCK2 ADGRL4 AGPAT1 AGRN AKR1C2 ANGEL2 ANKRA2 APAF1 APBA1 APBB2 APOA1 APOE APOOL ARHGAP28 ASRGL1 ATP6V0E1 ATXN2L BLTP2 BNIP3 BTF3P11 CA12
CACNA1F CALCRL CAPN9 CASQ2 CCDC144A CCNA1 CCND1 CCND2 CD93 CDKL3 CDKN2A CHRDL1 CNOT3 CNOT8 COCH COL18A1 COL1A1 COPZ2 CORO1A CRAT CREG1 CRH CTSZ DAPK1 DNAH3
DNASE1L3 DNMT3L DST EDNRA ELK1 EMG1 ENDOU ERBB3 ETV2 FAM182B FBXL12 FBXO42 FERMT2 FGF7 FGF8 FRMPD1 FZD1 FZD4 FZD9 GADD45A GHR GINS3 GNB5 GOLGA1 GTF2H3
H2AX HFE HLA-C HTR5A IDS IFI44L IFT74 IL17RC IL27RA IMP4 ITGB4 ITPK1 ITSN1 KCNMA1 KIF18A KIF18B KIF2A KLHL35 KLK13 LHFPL6 LILRA6 MAP3K4 MAPK14 MARF1 MCOLN1
MIS18A MLLT11 MTERF3 MXI1 NABP1 NAP1L1 NPAS2 NPTN NPY NUDCD3 NUP188 NUSAP1 ORC1 PATJ PCDH1 PIN1P1 PLS1 POGLUT2 POP7 POU3F2 PPIG PPP2R5D PSMD4 PTPRC RASL10A
REEP4 RETREG2 SPIDR SRCAP ST3GAL6 SYNRG TADA3 TAF7L TAF9B TBC1D1 TCP10L3 TGFB2 TGFBR2 TGOLN2 TMEM156 TRANK1 UCP3 XK ZNF329 ZNF512B ZNF586

Down-regulated or lower (137):
BNIP3L, ACTR2, GINS4, TSR3, GTF2H5, ERAP1, PTPN1, CBLB, HLA-DMA, ELF5, MAPKAPK2, HSPB1, TMCO1, C2, NIPSNAP1, BRD3, ADSL, BABAM2, CYP1A1, AMACR, FN1, CACNA1I, SFN, DHRS2, VPS72,
CGGBP1, DKK3, ADH1A, HSF1, MSH6, CROCC, AMD1, CROCCP2, RECK, HRC, DIP2C, CCHCR1, AHR, STAT5B, JMJD6, CDK5RAP3, CDC14A, ADAM12, PPP1R17, BHLHE40, ATP2C1, ACSBG1, H2AC8, DAXX, CAMSAP1,
RPN1, HCN2, RITA1, PRR15L, CISD1, HS3ST1, BMP5, FBN1, CLEC7A, FAM32A, ARID5B, DPY19L2P2, AGK, EPO, CTNND1, CBS, DMAC2L, ASGR1, FKBP4, CCN2, RAB11FIP2, AHI1, TNPO2, TPD52L2, NUSAP1,
PTPRJ, FERMT2, EIF1AX, CRHR2, TP53BP1, CIRBP, B3GALT1, CD207, GAPDH, ARL3, METRN, HCFC2, ATP9A, CYP2A7P1, DYRK1B, RUVBL1, CDV3, DICER1, KYAT3, ADAMTS12, GPR137, AASDHPPT, CIAO1, FPGT, GAA,
HSP90AB1, ZNF232, H3C8, LPGAT1, ARHGAP25, DUS1L, DDX3X, ALMS1, KIF14, RFX5, IL4R, CASK, CADM4, ADM, TXNL4B, HFE, EIF5A, PSMB10, FHL3, CASP3, CSPG5, HRH3, GNPDA1, CASP6, IKBKB,
QTMAN, ALX4, SH3BP5, IL1A, SESN1, UBE2L6, AIMP2, FAM13A, LINC01565, DNAJC4, HBB, ALX3
